Markers Of Tail Of Caudate Nucleus In Striatum PMID22996553
Mus musculus, Enrichr library HDSigDB Mouse 2021

Study: PMID:22996553
Set type: gene signatures collected for Huntington's disease research
Resource: https://www.hdinhd.org/

Genes (39):
- Atp4a (ATPase, H+/K+ exchanging, gastric, alpha polypeptide)
- Cacnb3 (calcium channel, voltage-dependent, beta 3 subunit)
- Cadps2 (Ca2+-dependent activator protein for secretion 2)
- Camkk2 (calcium/calmodulin-dependent protein kinase kinase 2, beta)
- Casq1 (calsequestrin 1)
- Cckbr (cholecystokinin B receptor)
- Cdh18 (cadherin 18)
- Col19a1 (collagen, type XIX, alpha 1)
- Cox7a1 (cytochrome c oxidase subunit 7A1)
- Cpne9 (copine family member IX)
- Cyp26a1 (cytochrome P450, family 26, subfamily a, polypeptide 1)
- Dact1 (dishevelled-binding antagonist of beta-catenin 1)
- Ephx4 (epoxide hydrolase 4)
- Fut1 (fucosyltransferase 1)
- Fxyd6 (FXYD domain-containing ion transport regulator 6)
- Gng13 (guanine nucleotide binding protein (G protein), gamma 13)
- Itpka (inositol 1,4,5-trisphosphate 3-kinase A)
- Kcnh7 (potassium voltage-gated channel, subfamily H (eag-related), member 7)
- Kcnk1 (potassium channel, subfamily K, member 1)
- Lrrc38 (leucine rich repeat containing 38)
- Madcam1 (mucosal vascular addressin cell adhesion molecule 1)
- Mtcl1 (microtubule crosslinking factor 1)
- Myl1 (myosin, light polypeptide 1)
- Neurod2 (neurogenic differentiation 2)
- Npffr2 (neuropeptide FF receptor 2)
- Nptx1 (neuronal pentraxin 1)
- Olfm3 (olfactomedin 3)
- Pknox2 (Pbx/knotted 1 homeobox 2)
- Prss3l (serine protease 3 like)
- Pvalb (parvalbumin)
- Rasgrf2 (RAS protein-specific guanine nucleotide-releasing factor 2)
- Rasl11b (RAS-like, family 11, member B)
- Shroom3 (shroom family member 3)
- Slc8a2 (solute carrier family 8 (sodium/calcium exchanger), member 2)
- Snca (synuclein, alpha)
- Sstr2 (somatostatin receptor 2)
- Tespa1 (thymocyte expressed, positive selection associated 1)
- Try5 (trypsin 5)
- Tyrp1 (tyrosinase-related protein 1)
